Organism: Homo sapiens
Source: Harmonizome dataset LINCS L1000 CMAP Signatures of Differentially Expressed Genes for Small Molecules
Set type: small molecule perturbation
Association: gene-small molecule associations by differential expression of gene following small molecule perturbation
Measurement: gene expression by L1000 assay

Increased expression (86):
- ABLIM1 (actin binding LIM protein 1)
- ADIRF (adipogenesis regulatory factor)
- AGT (angiotensinogen)
- AKR1B10 (aldo-keto reductase family 1 member B10)
- ALDH2 (aldehyde dehydrogenase 2 family member)
- ALDH3A1 (aldehyde dehydrogenase 3 family member A1)
- AP3D1 (adaptor related protein complex 3 subunit delta 1)
- ARL4C (ARF like GTPase 4C)
- ASNS (asparagine synthetase (glutamine-hydrolyzing))
- ASS1 (argininosuccinate synthase 1)
- ATF3 (activating transcription factor 3)
- BMP4 (bone morphogenetic protein 4)
- CARS1 (cysteinyl-tRNA synthetase 1)
- CEMIP (cell migration inducing hyaluronidase 1)
- CFB (complement factor B)
- CHAC1 (ChaC glutathione specific gamma-glutamylcyclotransferase 1)
- CHI3L1 (chitinase 3 like 1)
- CLU (clusterin)
- CTH (cystathionine gamma-lyase)
- CXCL3 (C-X-C motif chemokine ligand 3)
- CXCL8 (C-X-C motif chemokine ligand 8)
- DACH1 (dachshund family transcription factor 1)
- DDX17 (DEAD-box helicase 17)
- DNAJB9 (DnaJ heat shock protein family (Hsp40) member B9)
- EFNB2 (ephrin B2)
- EPHX1 (epoxide hydrolase 1)
- EPRS1 (glutamyl-prolyl-tRNA synthetase 1)
- EREG (epiregulin)
- FAH (fumarylacetoacetate hydrolase)
- FAT1 (FAT atypical cadherin 1)
- FHL2 (four and a half LIM domains 2)
- FOLR1 (folate receptor alpha)
- GARS1 (glycyl-tRNA synthetase 1)
- GDF15 (growth differentiation factor 15)
- GFPT1 (glutamine--fructose-6-phosphate transaminase 1)
- GGT1 (gamma-glutamyltransferase 1)
- GPX2 (glutathione peroxidase 2)
- HERC6 (HECT and RLD domain containing E3 ubiquitin protein ligase family member 6)
- HMOX1 (heme oxygenase 1)
- IFI44L (interferon induced protein 44 like)
- IFI6 (interferon alpha inducible protein 6)
- IFRD1 (interferon related developmental regulator 1)
- IGFBP6 (insulin like growth factor binding protein 6)
- ISG15 (ISG15 ubiquitin like modifier)
- KAZN (kazrin, periplakin interacting protein)
- LGR5 (leucine rich repeat containing G protein-coupled receptor 5)
- LRRN3 (leucine rich repeat neuronal 3)
- LTBP1 (latent transforming growth factor beta binding protein 1)
- MAB21L2 (mab-21 like 2)
- MX1 (MX dynamin like GTPase 1)
- NAV2 (neuron navigator 2)
- NEAT1 (nuclear paraspeckle assembly transcript 1)
- NFAT5 (nuclear factor of activated T cells 5)
- NFKB2 (nuclear factor kappa B subunit 2)
- NR4A2 (nuclear receptor subfamily 4 group A member 2)
- NR4A3 (nuclear receptor subfamily 4 group A member 3)
- NUCB2 (nucleobindin 2)
- NUPR1 (nuclear protein 1, transcriptional regulator)
- OAS3 (2'-5'-oligoadenylate synthetase 3)
- OASL (2'-5'-oligoadenylate synthetase like)
- PCK2 (phosphoenolpyruvate carboxykinase 2, mitochondrial)
- PLA2G2A (phospholipase A2 group IIA)
- PSAT1 (phosphoserine aminotransferase 1)
- PTGS2 (prostaglandin-endoperoxide synthase 2)
- PYCR1 (pyrroline-5-carboxylate reductase 1)
- RBP1 (retinol binding protein 1)
- RGS1 (regulator of G protein signaling 1)
- RSAD2 (radical S-adenosyl methionine domain containing 2)
- SERPINB1 (serpin family B member 1)
- SIK1 (salt inducible kinase 1)
- SLC3A2 (solute carrier family 3 member 2)
- SLC7A1 (solute carrier family 7 member 1)
- SLC7A11 (solute carrier family 7 member 11)
- SLPI (secretory leukocyte peptidase inhibitor)
- SOX4 (SRY-box transcription factor 4)
- STMN2 (stathmin 2)
- TCIM (transcriptional and immune response regulator)
- TIPARP (TCDD inducible poly(ADP-ribose) polymerase)
- TNFAIP3 (TNF alpha induced protein 3)
- TNFRSF10B (TNF receptor superfamily member 10b)
- TPM4 (tropomyosin 4)
- TRAM1 (translocation associated membrane protein 1)
- TRIB3 (tribbles pseudokinase 3)
- TSC22D1 (TSC22 domain family member 1)
- WIPI1 (WD repeat domain, phosphoinositide interacting 1)
- XBP1 (X-box binding protein 1)

Decreased expression (105):
CAV2 POLE2 MEF2C ERBB3 CAV1 TNS3 MARCKS H2AZ2 TPM1 INPP5F LHFPL6 NUSAP1 EFEMP1 PODXL RDX APOD KRT5 COL3A1 PTPRZ1 PRKAR2B ZBTB16 SFN TFPI TXNIP S100A7
NID1 IGF1R IGFBP7 EAPP STMN1 LAMA4 CCNA2 ITM2A HMGB2 FXYD3 THY1 BNIP3L COL4A1 RRM2 1060P11.3 SPARCL1 PLAT H4C3 CD200 IFI16 COL1A1 PRSS23 SRPX ITGAE PLCB1
MT1X CDK1 BCHE TMSB15A VOPP1 DLGAP5 MT1G TUBA1A MT1E GPM6B MCM5 PLOD2 SPARC COL4A2 TCF4 TOP2A IGL F2R FGF13 HEY1 ASPN DST SNX10 CENPU MOK
DCN VCAN FN1 EIF5A SFRP1 DEPP1 MT1F HMGB1 MYBL2 NCAPD2 FSTL1 COL1A2 KCTD12 KIF20A HPRT1 THBS2 GULP1 COL6A2 LMNB1 COL5A2 TFAP2C BIRC5 H2AX FABP7 COL15A1
ASCL1 POSTN CLDN10 MAGEA3 CDK14

Gene list: BRD-K44100512_KIN001-043_A375_24_h_3.33_um
